Organism: Homo sapiens
Source: Enrichr library Sciplex Drug Perturbation Signatures 2025
Set type: genes differentially expressed after treatment with a drug or compound
Resource: https://jaspar.elixir.no/

Up-regulated or higher (500):
ABCC2, ABHD12, ABHD3, ABL2, ABTB3, ACAP2, ACLY, ACOT9, ACTR2, ACVR1B, ACYP2, ADAM9, ADAR, AFTPH, AHCYL2, AHNAK2, AKAP13, AKR1C1, AKR1C3, AKT3, ALDH1A1, ALDH3A1, ALDH3A2, ALDH3B1, ALG13,
ANKRD50, ANKRD52, ANXA1, ANXA2, AOPEP, AP2A1, APBB2, APPBP2, ARHGAP11B, ARHGAP18, ARHGAP21, ARHGAP35, ARL13B, ARRB1, ASCC1, ASPH, ASPM, ATAD2, ATP2B1, ATP5F1A, ATP5MC2, ATP7A, ATP9A, ATRX, ATXN1,
ATXN10, AZIN1, B4GALT4, BAMBI, BASP1, BAZ1A, BAZ2A, BCAP31, BCL2L1, BDP1, BNIP2, BPTF, BRCA1, BRD3, BRI3BP, BRIP1, C1GALT1, CA12, CADM1, CALU, CAMK2D, CASK, CAVIN1, CBFA2T2, CBX5,
CCDC125, CCNT2, CCNY, CDC42EP4, CDIN1, CDK19, CDK5RAP2, CDV3, CEACAM6, CEP295, CHMP2A, CIP2A, CKAP4, CLIP1, CLPTM1, CLSPN, CLU, CMBL, CNOT1, COL5A2, COMMD7, COP1, COPB1, COTL1, CPLANE1,
CPLX2, CST3, CTCF, CUEDC1, CUL3, CXXC1, CYB5B, CYP20A1, DAG1, DBF4B, DCDC2, DDX6, DHCR24, DHCR7, DHX29, DHX9, DIDO1, DNAAF9, DNAJC1, DNAJC10, DNM1, DNM2, DNM3, DNMT1, DR1,
DSCAM, DSG2, DST, DUSP4, DUSP5, DYNC1LI2, ECE1, EDF1, EEPD1, EGLN1, EIF3G, EIF4A1, ELF2, ELF3, ELOF1, EMC10, ENAH, EPB41, EPB41L2, EPB41L4A, EPHX1, EPS15L1, ERRFI1, ESYT2, EVI5,
EXD3, EXOC6B, FADS2, FAF2, FAM120A, FAM120B, FAM13A, FAM204A, FARP1, FBXL5, FCHSD2, FDXR, FEZ2, FLNA, FMN1, FOXJ3, FRMD8, FTH1, FTL, FUBP3, FXR1, G3BP1, GAPDH, GATD1, GCLC,
GCLM, GFOD2, GLG1, GLIS3, GMCL1, GNA13, GNB2, GOLGA2, GPAA1, GPC6, GPX2, GRAMD1A, GSTP1, H1-10, H1-3, H3-3B, HADHA, HECTD1, HECTD4, HECW1, HELZ, HIF1A, HINT1, HLCS, HMG20A,
HMGCS1, HNRNPC, HNRNPUL1, HSPA4, HSPD1, HSPG2, HUWE1, IGBP1, IGF2BP1, IGFBP4, IL1R1, IL6ST, ILF3, INVS, ITM2B, ITPR2, ITPRIPL2, ITSN2, JAK1, JUP, KANSL3, KDELR2, KIAA0319, KIF1C, KIF21A,
KMT2E, KNTC1, KPNB1, KRT18, KRT7, KRT8, KRT81, KRTAP11-1, L2HGDH, LACTB2, LARP1, LDAH, LMAN2, LMAN2L, LMCD1, LMNA, LRIF1, LRRC8A, LRRK1, LUZP1, MAGI3, MAML2, MAP3K13, MAP3K2, MAP3K20,
MAP4, MAP4K3, MARCHF6, MARCHF7, MARCKS, MARK4, MATN2, MBNL1, MCM4, MCM6, MCU, MEGF9, MESD, METAP2, MFSD6, MGST1, MIA2, MICU1, MLLT3, MLXIP, MPHOSPH8, MRPS18A, MRPS27, MRTFA, MTA3,
MUSK, MYEF2, MYL6, MYO1B, MYOF, NAA50, NAP1L4, NCKAP1, NCOA1, NDFIP1, NDUFAF6, NEO1, NFATC2, NFE2L2, NOCT, NOD1, NPPC, NPTN, NQO1, NRCAM, NRIP1, NT5DC1, NUAK2, NUCKS1, NUFIP2,
NUMA1, NUP155, NUP62, NUP98, NXN, OPA3, OSBPL10, OSBPL1A, OSBPL8, PACS1, PALLD, PAPSS2, PARN, PARP2, PCDH9, PCDHB16, PCED1B, PCLO, PCNX4, PCYOX1, PDCD6IP, PDE3A, PDE7A, PDGFD, PELI2,
PFKP, PFN1, PHF12, PHF14, PHGDH, PHPT1, PITPNA, PKM, PKN2, PLCB1, PLCE1, PLD5, PLOD1, PLS3, POF1B, POLR2A, POLR2L, PPM1B, PPP1CB, PPP1R12A, PPP2R2A, PPP4R1, PPP4R3B, PPP6R2, PRDX1,
PRELID2, PRICKLE2, PRMT7, PRPF3, PRRC2C, PRSS23, PSEN1, PSME4, PTEN, PTGS2, PTPRJ, PXDN, RAB10, RAB11FIP1, RAB11FIP3, RAB6A, RAB8B, RACK1, RBMS1, REEP3, REEP5, RESF1, RFC2, RHOG, RND1,
RNF115, RNF168, RNF216, RNF217, RNF38, RNF43, ROBO1, ROCK2, RPL13A, RPL18, RPL28, RPL30, RPL31, RPL36, RPL8, RPLP0, RPLP1, RPLP2, RPS11, RPS12, RPS15A, RPS2, RPS20, RPS3, RPS8,
RRBP1, RSRC1, RSRC2, RTN4, S100A6, SAMD8, SASH1, SCD, SEC23IP, SEC24B, SERPINE1, SEZ6L2, SHTN1, SIPA1L3, SKA2, SKIC3, SLC1A5, SLC38A9, SLC3A2, SLC41A2, SLC7A11, SLC7A5, SLIT3, SMC6, SMYD3,
SON, SPATS2L, SPTBN1, SQLE, SQSTM1, SRGAP1, SRPK1, SSBP3, SSH2, SSR2, ST3GAL2, ST8SIA4, STAM2, STAT6, STK24, SUMF2, SUZ12, SWAP70, SYNE2, SYNJ2, SYNPO, TACC3, TAF15, TBC1D5, TEX9,
TGFBR2, TGIF1, TKT, TLN1, TMBIM6, TMEM179B, TMEM260, TNKS, TNPO3, TOM1L1, TOR1AIP2, TP63, TPD52L1, TPM4, TPR, TPT1, TRAM1, TRMT61B, TRRAP, TSC22D1, TUBB4B, TXN2, TXNRD1, U2SURP, UBA6,
UBAP2, UBB, UBE2I, UBL4A, UBTF, UGDH, UIMC1, ULK4, USP22, USP34, USP53, UTRN, VIM, VOPP1, VPS29, WDR26, WNK1, YBX3, YWHAB, ZBTB20, ZBTB38, ZMYND8, ZNF217, ZNF26, ZNF367

Down-regulated or lower (500):
NUAK1, CBFB, ATP6V1G1, MSI2, LPGAT1, FBXW7, TGM2, SPINT2, RAPH1, ITGA3, VPS13B, RUSC2, SEM1, MDN1, ERC1, GRIN2D, CYP2S1, SRC, TPX2, RBM14-RBM4, DIP2B, SBNO1, TLK1, FN1, ZHX2,
DNAJC5, WWOX, SNAP25, AP2S1, CDC42SE2, SMARCA2, POLK, DGKD, ALDH7A1, APP, ANXA4, MYO1E, EYA4, TPM2, RALGAPB, ETHE1, ZNRF3, PM20D1, SLC25A13, TPI1, BBX, SMIM44, LCLAT1, LRCH3, ID1,
SMG6, SENP5, SLPI, ROCK1, SINHCAF, CD320, REV3L, GTPBP4, GOLGA4, SPRED2, FOXK1, IPO7, SRBD1, INO80, PHLPP2, TMEM87B, UBXN7, BICDL1, SEMA4B, SENP6, LDHA, CDKAL1, OLA1, SLC35E1, WNT7B,
NOSTRIN, HMOX2, CCDC57, KLF5, CSTPP1, TANC2, ACVR1, TMEM117, NFX1, NIBAN2, RAD23B, VDAC2, ORC5, LARP4B, MPG, SHLD1, UNK, PBX3, TMED10, HERC1, HERC4, INTS10, MROH1, UBE2Z, CORO1C,
CMIP, KYNU, CFH, STXBP5, BRD4, ITGA6, DYNC1H1, APTX, RPTOR, FKBP5, CNOT2, THSD4, MUC5B, EML2, PA2G4, MARK3, NR1D2, NRF1, ASH1L, ATP13A3, FHIT, WIPF2, LIN28B, CKAP5, RAD51B,
ATP1B1, IFT81, PDE8A, TBC1D14, ANP32B, ZNF638, IQGAP1, TOP2A, NTN4, WDR44, SPRED1, PTPRM, PCM1, SYAP1, VWA8, VCAN, UCK2, FBXO17, EDEM3, TGFBR3, USP36, TGFBI, KANK1, KLF13, FBXO42,
CHD9, EEF1D, RNF213, MPP3, RUFY1, TUBA1B, SFSWAP, ZNF407, UBE2R2, DHDDS, EFR3A, CEP83, PECR, RBM15, ANK3, COG5, ERI3, TNRC18, SND1, KDM5B, AP1G1, PLCB4, BICD1, LMBR1, NFATC2IP,
ABCC3, TRA2B, PTGES3, LRRC59, MINDY2, MICAL2, PDIA6, RNF19A, SDCCAG8, CAPN7, TM4SF1, RPL27, GSE1, TUBD1, HSDL2, NSMCE2, GNAL, UBC, ERC2, ADGRG6, PBX1, NRDE2, GEN1, MED13L, SMOX,
RFX2, IMMP2L, GFPT1, ZFAND3, RBFOX3, CSGALNACT1, RPL21, VPS13A, LPCAT3, LIMD1, RTN4RL2, RERE, DNASE1, ECT2, PLPP1, CD44, THADA, CNTN1, OGT, N4BP2L2, ENTPD4, YME1L1, ANKRD17, WWP2, KDM3B,
HDGFL3, KDM6A, ZFR, PAQR5, ZMYM2, XRCC5, UBR2, ST6GAL2, RAB35, PPP2R5C, GTF2IRD1, PROCR, FRMD4A, DCBLD2, AP1S3, FOXP1, CUX1, UNC5D, COX7A2L, SHPRH, HDGF, RARS1, HDAC8, EFNA5, UBR4,
YWHAQ, LANCL1, HEATR5B, TEAD1, BAIAP2L1, PTPRA, MUC5AC, IGF2BP3, DTNB, NIPSNAP2, NUP153, FMNL2, DAPK1, ADAM10, GRAMD1B, FCGBP, KDM5A, PIK3CB, SCMH1, PDE7B, TANK, RHPN2, SH3D19, SNX17, BCAS3,
CD109, PTPN12, SMAD3, FAF1, ZNF609, P4HA1, PTBP1, PTPRK, ZC3H12C, ZCCHC7, KIFC3, PSMF1, CYRIB, MORF4L1, RAB1A, NRP1, TBC1D8, SLC9A8, PAPPA, STAG2, FARS2, UBE2H, SETDB1, CAPNS1, SLC23A1,
GPRIN3, EIF4G3, CABIN1, ATXN7L1, RC3H1, OSMR, DENND1A, PPP3CA, NCOA3, RPH3AL, NCOR2, CLASP2, TNRC6A, HDAC4, SPATS2, RBM6, TNPO2, ARHGAP26, CNTNAP3, CNTNAP3B, PRC1, HSP90B1, UBASH3B, GRN, KPNA6,
PMEPA1, TCF12, ZNF251, SLC22A3, PRKCA, CCNT1, WDR43, BICC1, HLTF, CAMK1D, LIMCH1, AHI1, BSG, CLASRP, AGO3, BABAM2, SPG11, PDE4D, TESC, PDE10A, EIF3A, SH3KBP1, PCBD1, ACTN1, KANSL1,
RARRES1, WWC1, PHF20L1, CACNA1D, GIPC1, BIRC6, TSPAN14, TTC19, SCAF11, NGLY1, NINL, ELL2, SLC2A13, DENND5B, NPAS2, JMJD1C, EGFR, SSR3, GTF3C2, SHANK2, R3HDM1, HIP1, NHSL1, ETNK1, USPL1,
MED13, PON2, FAM222B, MEGF8, RICTOR, AUTS2, CFLAR, LATS1, EIF3M, TMEM205, ASAP1, MIPOL1, IGFBP3, ZNF148, PTBP3, BRD1, GMPS, SIK2, RAP1B, PCNX1, SGCD, RILPL1, PSD3, MKI67, PPFIA1,
YY1AP1, EML4, MYO9A, SLC30A6, CALD1, EHBP1, RASAL2, WWP1, YWHAE, ZMYM4, IGF1R, FNDC3B, LGSN, VMP1, ARL15, MYO10, TENT2, CRK, MAP7, CAPRIN1, LPP, MPRIP, UBE2D3, CP, SETD5,
PIR, GNPDA1, AGFG1, MTUS1, FGD6, CHORDC1, EPC1, TFPI, EVA1C, TRERF1, PICALM, ATIC, UBXN2A, HSPA5, PROS1, XRN2, NEK9, MRTFB, TNPO1, NSD2, FILIP1, SUGP2, TRPM7, WDR12, SEMA3C,
PRKCSH, TTC17, ALG8, TAOK3, AKR1B1, ZNF496, NRG1, ENOSF1, YIPF4, FAM107B, SEPTIN9, PIKFYVE, FGG, PRKDC, NFAT5, CLMN, TACC1, TLK2, ARID1B, TACC2, FNBP1L, VTA1, FOSL1, GPCPD1, PROC,
AK8, VAC14, R3HDM2, TSC2, NRDC, CTPS1, GALNT15, FBXL20, RFX7, DDX52, ITCH, ARIH1, ARHGEF28, PCNX2, MBD5, CPT1A, NDC1, TGOLN2, LASP1, AFF1, TNS4, USP32, GLO1, IWS1, CLIP2

Set: A549 TG101209 1ΜM 24H
